Organism: Homo sapiens
Source: Harmonizome dataset Tahoe Therapeutics Tahoe 100M Perturbation Atlas
Set type: drug perturbation
Association: gene-drug perturbation associations by differential expression of gene following drug perturbation
Measurement: gene expression by RNA-seq

Increased expression (100):
- MDM2 (MDM2 proto-oncogene)
- MAP4K4 (mitogen-activated protein kinase kinase kinase kinase 4)
- THSD4 (thrombospondin type 1 domain containing 4)
- SQSTM1 (sequestosome 1)
- RPL11 (ribosomal protein L11)
- NEDD4L (NEDD4 like E3 ubiquitin protein ligase)
- PABPC1 (poly(A) binding protein cytoplasmic 1)
- PTPRG (protein tyrosine phosphatase receptor type G)
- PRKG1 (protein kinase cGMP-dependent 1)
- GPRC5A (G protein-coupled receptor class C group 5 member A)
- PDE4D (phosphodiesterase 4D)
- EPS8 (EGFR pathway substrate 8, signaling adaptor)
- ELL2 (elongation factor for RNA polymerase II 2)
- EGFR (epidermal growth factor receptor)
- PLEKHA5 (pleckstrin homology domain containing A5)
- FN1 (fibronectin 1)
- MMAB (metabolism of cobalamin associated B)
- MYO1E (myosin IE)
- COL6A3 (collagen type VI alpha 3 chain)
- ABTB2 (ankyrin repeat and BTB domain containing 2)
- CDK6 (cyclin dependent kinase 6)
- CTNNA1 (catenin alpha 1)
- GLIS3 (GLIS family zinc finger 3)
- TANC2 (tetratricopeptide repeat, ankyrin repeat and coiled-coil containing 2)
- NR4A3 (nuclear receptor subfamily 4 group A member 3)
- CTBP2 (C-terminal binding protein 2)
- FLNB (filamin B)
- AKAP12 (A-kinase anchoring protein 12)
- ANO6 (anoctamin 6)
- NFAT5 (nuclear factor of activated T cells 5)
- ATP2B1 (ATPase plasma membrane Ca2+ transporting 1)
- GRB10 (growth factor receptor bound protein 10)
- ZC3HAV1 (zinc finger CCCH-type containing, antiviral 1)
- GOLGA4 (golgin A4)
- STC1 (stanniocalcin 1)
- STK24 (serine/threonine kinase 24)
- PRKCE (protein kinase C epsilon)
- PTPRM (protein tyrosine phosphatase receptor type M)
- HNRNPA1 (heterogeneous nuclear ribonucleoprotein A1)
- MYO10 (myosin X)
- MYCBP2 (MYC binding protein 2)
- GSK3B (glycogen synthase kinase 3 beta)
- SERPINE1 (serpin family E member 1)
- ABL2 (ABL proto-oncogene 2, non-receptor tyrosine kinase)
- FMNL2 (formin like 2)
- PTPRK (protein tyrosine phosphatase receptor type K)
- R3HDM2 (R3H domain containing 2)
- SLC25A37 (solute carrier family 25 member 37)
- ZBTB20 (zinc finger and BTB domain containing 20)
- TPT1 (tumor protein, translationally-controlled 1)
- ERC1 (ELKS/RAB6-interacting/CAST family member 1)
- RPL4 (ribosomal protein L4)
- INHBA (inhibin subunit beta A)
- HUWE1 (HECT, UBA and WWE domain containing E3 ubiquitin protein ligase 1)
- SPTBN1 (spectrin beta, non-erythrocytic 1)
- BRIP1 (BRCA1 interacting DNA helicase 1)
- KIAA1217 (KIAA1217)
- PICALM (phosphatidylinositol binding clathrin assembly protein)
- PRKRIP1 (PRKR interacting protein 1)
- BBX (BBX high mobility group box domain containing)
- CCNY (cyclin Y)
- RACK1 (receptor for activated C kinase 1)
- RPL13A (ribosomal protein L13a)
- DCBLD2 (discoidin, CUB and LCCL domain containing 2)
- CLINT1 (clathrin interactor 1)
- ATXN1 (ataxin 1)
- CDK17 (cyclin dependent kinase 17)
- RAD51B (RAD51 paralog B)
- IMMP2L (inner mitochondrial membrane peptidase subunit 2)
- HERC4 (HECT and RLD domain containing E3 ubiquitin protein ligase 4)
- GOLGB1 (golgin B1)
- SMURF1 (SMAD specific E3 ubiquitin protein ligase 1)
- IGFBP3 (insulin like growth factor binding protein 3)
- BAIAP2L1 (BAR/IMD domain containing adaptor protein 2 like 1)
- PRRC2C (proline rich coiled-coil 2C)
- RPL9 (ribosomal protein L9)
- CUX1 (cut like homeobox 1)
- PTK2 (protein tyrosine kinase 2)
- HMGA2 (high mobility group AT-hook 2)
- YES1 (YES proto-oncogene 1, Src family tyrosine kinase)
- VCL (vinculin)
- YWHAG (tyrosine 3-monooxygenase/tryptophan 5-monooxygenase activation protein gamma)
- GBE1 (1,4-alpha-glucan branching enzyme 1)
- ESYT2 (extended synaptotagmin 2)
- RPS5 (ribosomal protein S5)
- DNAJC1 (DnaJ heat shock protein family (Hsp40) member C1)
- IGF2BP2 (insulin like growth factor 2 mRNA binding protein 2)
- JARID2 (jumonji and AT-rich interaction domain containing 2)
- SRGAP1 (SLIT-ROBO Rho GTPase activating protein 1)
- PARD3 (par-3 family cell polarity regulator)
- TAS2R14 (taste 2 receptor member 14)
- SMAD3 (SMAD family member 3)
- CTIF (cap binding complex dependent translation initiation factor)
- HDLBP (high density lipoprotein binding protein)
- EZR (ezrin)
- SMYD3 (SET and MYND domain containing 3)
- EXT1 (exostosin glycosyltransferase 1)
- WAC (WW domain containing adaptor with coiled-coil)
- TCF12 (transcription factor 12)
- FMN1 (formin 1)

Decreased expression (100):
PSD3, PDE10A, GAPDH, LAMA4, EFNA5, CD55, HSP90AB1, AGAP1, FNDC3A, PRKN, POTEF, PITPNC1, NKD1, HNRNPA2B1, ASAP1, RSF1, ERO1A, PTMA, KMT2C, NAV2, TAX1BP1, DOCK4, MARCHF7, SBF2, AOPEP,
ASPH, HSPA5, GPC6, HNRNPD, SPDYA, ROBO2, RBPJ, ARID2, DSCAM, NBEAL1, SMC5, TXNRD1, JMJD1C, KTN1, PDLIM5, PHLDB2, CERT1, TAF15, NAP1L1, PRELID2, RPS8, PIBF1, KDM2A, HNRNPU, SAMD4A,
ITGA2, ANKRD12, HSP90AA1, ANKRD11, PKM, UBA6, SLTM, ZNF292, CDH13, RPS3, HSP90B1, FNIP1, MAGI2, RUNX1, GMDS, CXCL8, SRPK2, TPM4, NRIP1, MED13, PRKD3, DST, HNRNPC, TNS3, ALCAM,
PDE3A, TBC1D8, APP, P4HA1, SETD5, FNDC3B, LMO7, MACF1, CACNA2D3, ARID1B, RPL35A, RPLP1, EIF1, BIRC6, RIGI, CPEB4, PNISR, NUFIP2, TMSB10, ZFAND3, AKAP13, SLC2A13, PLCB1, RPS6, NF1

Gene list: Rimonabant_NCI-H596
Rimonabant perturbation in NCI-H596 cell line (Tahoe Therapeutics)
